Organism: Mus musculus
Source: Enrichr library RNAseq Automatic GEO Signatures Mouse
Set type: genes differentially expressed between conditions of a GEO RNA-seq study

Up-regulated or higher (250):
Enoph1, Umps, GM20390, Fignl1, Pold3, Itpripl1, Jpt2, Rad51, Cdc20, Tmem97, Nudc, Gtse1, Tubb4b, Mthfd1, Ccne1, Topbp1, Mcm7, Ezr, Incenp, Abcc4, Ube2s, Ahcyl, Chek1, Nde1, Basp1,
Tipin, Kcnn4, Tcof1, Cad, Chaf1b, Krt19, Cip2a, Nasp, Rad18, Gm15387, Snrpf, Mcm5, Plk1, Adam8, BC030867, Mcm10, Ak2, Ftl1, Txn1, Rangap1, Fancb, Hmga1, Nup85, Rpa1, Dnph1,
Msh6, Ptma, Ywhah, Rcc2, Ube2c, Txnrd1, Asf1b, Suv39h1, Fscn1, Ccne2, Prl2c2, Pclaf, Cnot9, Me2, Rrm1, Ranbp1, Mad2l1, Plaur, Mtmr4, Mcm6, Cenpn, Prrg4, Stmn4, Ccnd1, Nefl,
Ddx11, Chtf18, Has1, Gm8203, Gins2, Acsl5, Cdc25b, Mcm3, Tubg1, Dhfr, Exosc8, Pcolce2, Gpr137b, Rnd1, Mybl2, Atad5, Gpd2, Phgdh, Gprc5a, Cactin, Slc19a2, Eps8, Plpp2, Serpinb9b, Hhip,
U2af2, Orc1, Skp2, Tmpo, Suv39h2, Shmt1, Fabp5, Uhrf1, Gm9531, Cracd, Exo1, Lin54, Hmga1b, Fen1, Lmnb2, Akap12, Nup107, Id1, Ndc1, Ruvbl2, Ticrr, Pole2, Rps6ka4, Aunip, Gap43,
Ptges3-ps, Lpcat1, Ptbp1, Prim1, Alyref, Gins1, Fkbp4, Aaas, Aprt, Cdk6, Lrr1, Rbm14, Mcm4, Hspd1, Gsr, Ccnd2, Cdca4, Dlk2, Kif20a, Ngfr, Blnk, Zwint, Lyar, Lsm3, Mtbp,
Slc25a10, Ifrd2, Birc5, Foxc2, Lsm2, Zw10, Lrp8, Cdk4, Eme1, Mtfr2, Mtap, Alad, Acot7, Fbl, Usp1, Recql4, Cadm4, Rfc5, Rcc1, Rpa2, Rrm2, Gm13237, Traip, Lasp1, Pmf1,
Marcksl1, Pola2, Polq, Gclm, Mms22l, Srsf7, Aurka, Cdc6, Cdca7, Hmga2, Hspe1, Dazap1, Igsf5, Anp32b, Dnaaf2, Kpna2rt, Chaf1a, Erh, Dctpp1, Hnrnpa1, Timeless, Shmt2, Dtl, Tuba1c, Mcm2,
Pidd1, Lfng, 2610318N02Rik, Etv4, Uchl1, Rfwd3, Ung, Ercc6l, Mad1l1, Srxn1, Nup43, Dna2, Hmgb3, Itgb7, Gm6166, Cks1b, Ska2, Lmnb1, Fosl1, Hells, Rtel1, Gen1, Hirip3, Trip13, Pold2,
Foxm1, Ppil1, Tk1, Ssrp1, Dnmt1, Paxip1, Pcna, Grk6, Ccnb1, Wdhd1, Ccnf, G6pdx, Dctd, Nefm, Nup50, Syt13, Pfas, Tmprss11f, Reep4, Hspa14, Igfbp2, Gsta2, Cdca2, E2f7, Bcat1

Down-regulated or lower (250):
Yipf7, Myh7, Ryr1, Gdf6, Calcoco1, Myl4, Tnnt3, Casq2, Col25a1, Trp53inp2, Pcdhb17, Cox8b, Or6c212, Tnfrsf19, Unc45b, Kdm7a, Slc9a9, Narf, Actc1, Clec2d, Mxd1, Klhl41, Tgm2, Pcdhb18, Rnf150,
Mylpf, Col1a1, Ctxn3, Art5, Limch1, Cemip, Tspan8, Tnnc1, Zeb1, Zbtb47, Cap2, Pdlim3, Selenop, Tnni1, Scel, Lmod3, Myom1, Zfp36l1, Tmem38a, Acsl6, Myom3, Insc, Tgfb2, Zpld1, Myl1,
Adamts16, Ccdc162, Fhod3, Gng2, Rap1gap2, Cldn2, Hsd11b1, Rin2, Sdc2, Tgfb3, Tnni2, Pcdhb20, Mylip, Mymx, Prss46, Rab40b, Sertad4, Myh4, Prr32, Steap4, Kif19a, Actn3, Hrc, Dpep1, Myh6,
Ly6c2, Ankrd2, Ophn1, Klhl24, Myot, Cp, Cacnb1, Pth1r, Pcdhb15, Eepd1, Gm43302, Cmklr1, Eif1ad10, Stum, Crabp2, Or6c69b, Stat3, Fam20a, Nrap, Daam2, Slc49a3, Adss1, Tgfbr2, Cd36, Pkhd1,
Ccpg1, Rarres2, Art1, Klhl34, Gbp10, Tecrl, Adamts2, 2310002L09Rik, Adamts12, Ezh1, Sohlh2, Mybpc1, Nrxn3, Mylk, Tspan32, Cilp, Tnnt1, Igfbp4, Ccdc80, Misp3, Gbp8, Mmachc, BC051019, Cxcl14, Chrng,
Pink1, Ip6k3, Ablim1, Cacng6, Mef2c, Casq1, Col13a1, Acot11, Msantd5f9, Kdm5b, Fgf11, Myom2, B3galt5, Bnc2, Akap6, Colec12, Klhl13, Adgrl3, Angpt4, Mymk, Nos1, Ntn4, Ckmt2, Fbxl20, Pcdhb22,
Fgf21, Fn3k, Slc44a4, Cdh13, Mybph, Pcdhb21, Neb, Atp2a1, Or6c213, Ldlrad4, Txlnb, Pgam2, Adamtsl1, Plekha7, Fas, Klhl40, Porcn, Coq8a, Saa3, Map1lc3a, Myog, Myh1, Mfap5, Syt8, Eif1ad8,
Srl, Rbfox1, Isx, Clu, Kng2, Ppp1r3a, Vsir, Spta1, Tmem182, Hspb3, Tnfrsf11b, Clic5, Srpk3, Gadd45a, Ccdc141, Eif1ad4, Dclk1, Esr1, Vwa1, Trim63, Kcnb1, Nox4, Mb, Zfp280d, Tnnc2,
Pcdhb16, Frem2, Acta1, Slc16a2, Dmd, Setbp1, Myh3, Abra, Col5a3, Tcap, F2, Ankrd23, Ctsf, Ttn, Pcdhb19, Ces2c, Pdgfrl, Klhl33, Nbeal1, Asprv1, G0s2, Lrrc32, Enpp1, Fndc1, Casp12,
Tcp11l2, Tcp11x2, Plat, Gpx3, Mustn1, Svil, Pgm5, Ces2d-ps, Scn4a, Plaat3, Fbn1, Itgb5, Colq, Unc93a2, Lrp4, Il12a, Postn, A4galt, Itga10, Tex16, Dcaf6, P2rx5, Atp1a2, Dlg2, Myzap

Gene list: Snorna Pseudouridylation Pre-Ribosomal Ncrna-Seq GSE139812 1
Study: GSE139812
